Organism: Homo sapiens
Source: Enrichr library RNAseq Automatic GEO Signatures Human
Set type: genes differentially expressed between conditions of a GEO RNA-seq study

Up-regulated or higher (250):
RP11-321N4.5, HKDC1, SUV39H1, PRSS16, ASAP1, SLC22A5, RP11-544M22.13, FHOD3, GPRC5C, PORCN, PSMD3, GBE1, ACTB, GORASP2, ZNF516, COG2, LOXL3, LLGL2, JUNB, USP2, FASTKD5, USP11, CS, EFTUD2, POTEE,
ALG12, MAPRE2, PTGFRN, APEX2, R3HDM4, LY6E, CLU, MYD88, CTNS, VAMP8, TMEM51, RP11-343C2.11, PDE4DIP, ZNF765, ACTG1, BCL6, SPINT2, DDI2, SULT1A1, USF1, PPP2R1A, SLC44A1, DCAF4, TUBA1C, S100Z,
TRAF4, MT-CO1, ARMCX5, POLA1, LCN2, ATF4, BCL9L, BMP1, DCAF11, PLP2, TNS4, ACTG1P14, ZNF256, CDS1, ORC2, AMER1, CHAC1, GLRX, RP11-12M9.4, FLAD1, FASTKD4, PARP9, DSP, SNAI1, TUBGCP4,
G6PD, AP2M1, DDIT4, RNF185, PRR3, TMEM256-PLSCR3, SEC23B, MARS1, RBM47, STYK1, SLC5A6, MARVELD2, DNAAF3, MARS2, IFIH1, ULBP3, DSG2, SLC15A3, GPATCH3, MT-ND1, PIGG, ATG16L1, KRT8, PIP4K2C, MCOLN3,
IL12A, FTSJ1, RBM23, EXD2, HOOK2, IER3, HNRNPK, SPNS1, ZNF317, SKIL, SNCG, GPR3, SULT1A2, TUBBP1, POTEKP, JUP, RGS9, CCT3, MCPH1, RBMS2P1, MTRR, TAF9B, TC2N, HSPD1P11, NRBP1,
HSPA1A, SCGB3A2, SLC16A14, NEURL3, EHD4, PLK1, ZFP36, MLST8, RAB5C, PCLO, CARMIL1, CDK16, BAIAP2L1, LRATD2, EFNA3, MSL3, ELOVL1, PPIL2, PLA2G12A, PHF5A, WWC1, COL24A1, CKMT1B, OLFM2, FNTB,
ATF3, DBR1, EXO1, SLC18B1, SLC29A1, WLS, CDC42BPG, GJB3, SIPA1L1, NIPAL1, ABHD4, LRRK1, FGD4, CH17-12M21.1, PICK1, SLC35F2, ZNF77, RAB11FIP4, MISP, CD274, RHOBTB3, AP1G2, ZNF165, ACAD9, PHAF1,
UBE2I, CA5BP1, DARS2, ALG3, SNAP47, RNF4, INTS14, LDLRAP1, NPTN, EXPH5, MID1IP1, IRF1, SHROOM3, PATJ, ACTBP11, F11R, ITGA2, RNF167, PHKA2, MT-ND5, HM13, CCDC22, DHDH, MPZL3, CYB5D1,
NFXL1, TSPAN13, P3H2, CXCL16, PRSS8, OSTF1, AAR2, BAK1, TRAFD1, ACTBP2, RHBDD2, USP43, KRT8P45, IPPK, MAPKAPK3, OVOL2, SYNE4, DNAJA3, MT-ND2, MTCO1P2, ACTBP1, ATXN7L3B, TBCCD1, PSMF1, CPEB2,
KRT8P20, RNF43, GBP1, TAGLN2, MED20, TUBB, CDK18, ELOVL7, MTND2P28, GMDS, PJA1, KRT8P48, ALOXE3, PSEN2, SERPINE1, TRIM16L, TTC38, ARHGEF16, KLHL12, USB1, CTPS2, NMRK1, PEPD, AMD1, PRPS2

Down-regulated or lower (250):
AAMDC, ABCA10, AC007906.1, AC113404.1, ADRB2, AFAP1, AGAP10P, AHNAK, AHNAK2, AK5, ANAPC11, ANKRD11, ANKRD12, ANKRD20A7P, ANKRD26, ANKRD28, ANKRD36, ANKRD36C, ANKRD39, ANXA2, APAF1, APH1B, ARHGEF37, ARMC10P1, ATM,
ATP2B4, ATP5F1C, ATP5MF, ATP5PD, ATP5PF, ATP5PO, BHLHE41, BID, BIRC3, BNC1, BNC2, BP-2189O9.2, BRWD1, BTD, C11orf98, C19orf33, C2orf66, CAB39L, CALD1, CARD19, CASTOR1, CCDC167, CCDC18, CCM2L, CD58,
CDC123, CDKN2C, CEP295, CEP97, CFAP300, CHD7, CHURC1, CKB, CKLF, CLSPN, CMC1, CMKLR2, COL1A2, COMMD3, COMMD3-BMI1, COPS9, COX16, COX20P1, COX6C, CRYZL1, CTBP2, CXXC5, CYBA, CYP4Z1, DAD1,
DCLK2, DEF8, DIP2C, DNAH5, DNAJC15, DOCK5, DYNC1LI2, ECI1, EEA1, EGFR, EIF3M, ELK3, EMP1, ERICH1, ESF1, ETFB, ETS1, FGGY, FMC1, FOSL2, FRG1HP, FRMD6, GADD45GIP1, GALNT10, GAS1,
GPR22, GSTO1, GSTP1, H4C3, HAGH, HINT2, IFITM1, IFT25, IKBIP, INO80C, JUN, KCNG3, KIF5B, KIN, KLF4, KLF9, LAMTOR4, LARP6, LEMD1, LGALS1, LHPP, LMNTD1, LYST, MAGI3, MED13L,
MIEN1, MPHOSPH8, MRPL33, MRPL54, MRPS28, MSRB2, MSRB3, MUC12, MVP, MYDGF, MYL12A, MYL5, NBPF10, NBPF14, NBPF19, NBPF20, NCEH1, NDUFA1, NDUFA13, NDUFA2, NDUFB6, NDUFS8, NEDD8, NEK10, NEMP2,
NENF, NGEF, NMB, NME1-NME2, NRIP3, NTSR1, OXR1, PARK7, PDE3B, PDZD11, PDZK1IP1, PET100, PFDN4, PGAP1, PHLDB2, PHPT1, PLD4, PPP1R14A, PRDX5, PSD3, PSIP1, PSMB6, PTPRG, PXMP2, PYGB,
RAB31, RALBP1, RASSF8, RGMB, RGPD2, RNF181, RNF182, RP11-1035H13.3, RP11-449H3.3, RP11-572P18.1, RP11-665C16.9, RP11-745O10.4, RP5-864K19.6, RPL36AL, RPS27L, RSF1, S100A3, SATB1, SEC61G, SEM1, SEPTIN10, SERF1B, SERF2, SERPINF1, SFMBT1,
SH3TC2, SHLD1, SLC38A6, SLC39A8, SLC4A7, SLIRP, SLK, SMIM30, SNRPD2, SON, SPATA24, SPTSSA, SRA1, SRP54-AS1, STN1, STX8, STX8P1, SWAP70, SYNGR1, TCAF1, TEX12, TFB1M, TGFBR3, THRAP3, TIMMDC1,
TIMP2, TMA7, TMEM14B, TMEM158, TMEM160, TMEM59, TMSB10, TNRC6B, TRAPPC5, TRAPPC6A, TRBV12-4, TTF1, UACA, UBB, UBE2E3, UBXN4, UPF3B, UQCRQ, VIM, YPEL1, ZEB1, ZFYVE21, ZMYND8, ZNF217, ZNHIT1

Gene set: Cooptation Tandem Repeats Epithelial-To-Mesenchymal GSE88735 1
Study: GSE88735
